Nlgn1 KD mouse GSE47150 sample 952
Mus musculus, Enrichr library Gene Perturbations from GEO

Study: GSE47150
Set type: genes differentially expressed after knockdown, knockout, mutation or overexpression of the named gene
Resource: http://www.ncbi.nlm.nih.gov/geo/

Up-regulated or higher (272):
Rplp0, Tubb3, Trim2, Dner, H2bc4, Selenof, Slc3a2, Ndn, Dnaja1, H2bc13, Idi1, Tsn, Rps27rt, Neurod6, Higd2a, Rab6b, Ifngr2, Caln1, Ppp2r5c, Trappc3, Marcksl1, Inpp5f, Bhlhe22, Fus, Emc2,
Stxbp1, Gm4076, Pak3, Ctnna2, Rpl35, Tmsb10, Magee1, Gap43, Morf4l1, Gars1, C9orf72, Ap1m1, Calm2, Mcts1, Nsmf, Adgrl1, Cplx2, Map9, Cnrip1, Ttc3, Gnal, Rpl39, Stx7, Oaz1-ps, Gng2,
Pcbp4, Kdm2b, Nkain2, Gm10335, Pip4p2, Gm14419, Nefl, Bend6, Hnrnpul1, Ago1, Cfl1, Nrep, Stmn4, Rps24, Mapre2, Dnajc7, Rpl14, Ppp2r2b, Tmx4, Gm10269, Ids, Stmn1, Foxk2, Rpl21, Pitpna,
Tmem68, Rpl4, Reep1, Eif3f, Ppp1ca, Abhd14a, Copz1, Nudt2, Mcf2l, Snrpd2, Ssbp2, Phactr3, Rplp1, Lrrn3, Ube2s, Fdps, Tbcb, Nsg1, Fgf13, Nnat, Gng4, Snap47, Itfg1, Lrrc8b, Nsdhl,
Nptn, Arpc3, Cadm4, Eno1b, Rps29, Fkbp1b, Pkia, Ywhah, Cfdp1, Rpl26, Wdr7, Snhg11, Oaz1, Scd2, B4galt6, Cat, 5031439G07Rik, Stx1a, Psap, Sdc3, Cpe, LOC630855, Rps20, Fnbp1l, Rpl37rt,
Cadm1, Oxct1, Calm1, Rpl17-ps9, Tubb5, Stx12, Ank, Prmt2, Slc4a10, Ap2m1, Ywhaq, Pcdha2, Gm2897, Rps19, Crmp1, Rdh11, B830032F12, Dpysl3, Nipa1, Rps5, Zfp46, Ly6h, Amph, Gm13363, Fpgt,
Rpl13a, Cyb5b, LOC100503721, Ube3b, Ttll1, Prkar2b, D430019H16Rik, Tle5, Septin7, Eif4g2, Ykt6, Pisd-ps1, Hmgcs1, Rpl18a, Spin1, Ndfip1, C030027H14Rik, Arl6ip5, Gm3373, Dpysl2, Prdx3, Dhcr7, Scg5, Ppp2r1a, Diras2,
Rab33a, Atp5f1b, Rps16-ps2, Hpcal4, Acat2, Tm7sf2, Sbk1, Zbtb18, Fam171b, Cd200, Flot2, Olfm1, Kifap3, Rpl13, Ubc, Tubb2b, Tecr, Atf4, Rpl14-ps1, Nop10, Morf4l1-ps1, Idh1, Slc7a5, Chgb, Gcsh,
Gnao1, Dynll2, Tubb2a-ps2, Mars1, Gm6788, Fbxl5, Ifrd1, Tma7, Arxes1, Rnf157, Rpl23a, Stmn2, Snrpn, Nap1l5, Cacybp, Sh3gl3, Shtn1, Rps23, Camta1, Reep5, Tubb2a, Rap1b, Snca, Hmgn2-ps1, Acly,
Atp6ap2, Alg2, Rpn1, Ube2d1, Mff, Mvd, Hspa8, Tuba3b, Ywhag, ADSS, Stard3nl, S100a10, Tuba1b, Rnf7, Cyb5a, Prdx1, Tlcd3b, Smim48, Aplp1, Ybx3, Stmn3, Atp6v1d, Shroom2, Rgs2, Clcn4,
Ddit4, Eef1b2, Acat3, Rac3, Mtpn, Nme2, Prmt1, Ccni, Eml2, Csde1, Klhl23, Atp6v1g1, Tbca, Scamp1, Dach2, Gnai1, Scarb2, Marcks, Ncan, Slc6a15, Ddn, Ina

Down-regulated or lower (328):
Synj1, Ccn3, Chst1, Fbxw7, Rps27l, Guk1, Xist, Mt1, Hmgb3, Cox4i1, Jun, Slc2a3, Pdpn, Jph4, Rpl10, Elob, Eno2, Plcxd2, Snx17, LOC100504949, Selenop, Rab3a, Unc80, Atp5f1a, Plxnc1,
Atp5mc1, Vgf, Pgrmc1, Dad1, Rps14, Uqcrfs1, Sv2a, Camk2n1, Aldoc, Bnip3l, Sumo1, Igip, Rpl23, C1qbp, Prdx5, Prkcb, Rnf103, Ss18l2, Bnip3, Rps3a1, Copg2os2, Gna11, Pgp, Negr1, Cmas,
Rnf11, Iqschfp, Rpl3, Coxfa4, Rps2, Anp32a, Gda, Snrpe, Pfdn6, Cox6a1, Tcf4, Sap18b, Chn1, Snhg1, Zcchc18, Psma4, Mif, Eif1b, Idh3g, Ubxn2a, AW046287, Chchd10, Atp5mc3, Klf9, Rps8,
Aurkaip1, Timm17a, Tsc22d1, Bex2, Mrpl20, Plk2, Dbi, Prnp, Tenm1, Tcp1, Gm8225, Ddt, Atp1b1, Nbea, Prickle2, Arfgef3, Camk2b, Apoe, Cox6b1, Nae1, Gabarapl1, Dnm1, Selenok, Atp6v0c, 2900054C01Rik,
Tppp, Gabra1, Gpi1, Calr, Eif4a2, Slc17a7, Cck, Tomm5, Glul, Tmem256, Itm2c, Vamp2, Gstp1, Tomm6, Mmd2, Atp5mf, Gapdh, Sertm1, Atp6v0d1, Csnk2b, Nap1l1, BC010981, Pcdh8, Acvr2a, Chchd2,
Ndrg2, Snrpb, Nrxn1, Mef2c, Atp5pd, Gfap, Rfx3, Tmem170b, Ctbp1, Slc22a17, Got1, Timm8b, Ppdpf, Rtn1, Atp5f1d, Caly, Sybu, Sphkap, Hsp90ab1, Hspa5, Fabp7, Tpi1, Rgs17, Nr2f1, Uqcrh,
Pdcd5, Adgrb3, Tnks2, Atp1a2, Vps28, Rpl7a, Actb, Mapk1, Smim13, Pgam1, Rogdi, Atp1a1, Eif3c, Pfn1, Atp2b1, H2ac23, Gm9790, Higd1a, H2az1, Map2k1, Spcs1, Rnf145, Aamp, Polr2l, BC094435,
Pura, Ndufa8, Ypel3, Rasgrf1, Lmo4, Sec61a2, Gm7334, Dhrs1, Suclg1, Ndufa2, Dusp14, Ppm1e, Atraid, Lxn, Mrpl43, Bex3, Ndufa12, Lhx2, Prdm8, B2m, Zcchc12, Gpx4, Uqcr11, Nlk, Pnma8b,
Ssr3, Gabrb1, Sqstm1, Sesn3, Plpp3, Hprt1, Ldhb, Ap2s1, Cst3, Psenen, Dctn2, Gnb2, Oip5os1, Cd81, Dctn3, Necab2, Xpot, Rbfox1, Id4, Vdac2, Oat, Ciao1, Dek, Ei24, Cdkn1a,
LOC100044627, Mt2, Ckb, Cfap36, Gm10221, Gatm, Emd, Tprg1l, Tuba4a, Sub1, Mapk3, Gpm6a, Myl6, Nbdy, Lrp11, Mrpl39, Paip2, Nell2, Snrpg, Ptma, Krtcap2, Atp6v1c1, Rapgef2, Calb2, Ube2e3,
Mt3, Hpcal1, Lamp1, Cisd1, Spock2, Slc16a2, Uqcrc1, Slc41a2, Rps26, Pcp4, Igfbp5, Tmem9b, Rpl41, Wfs1, Rps18-ps6, Ier3, Hycc2, Tceal9, Syn2, Atp5pb, Snx3, Naxe, Arln, Gmfb, Ackr1,
Tspan7, Ramp3, Vsnl1, Nlgn1, AY036118, Camk2n2, Gm16374, Mdh2, Myh10, Scg2, Gria2, Sema4f, Abhd4, Ppa1, Cdkn1b, Calb1, Hint1, Nrgn, Ier3ip1, Snx10, Rbfox3, Bhlhb9, Pdxp, C1ql3, Cox8a,
Ndufb9, Sst, Srp14, Ccnd2, Rasl11b, Sertad4b, Osbpl1a, Pdcd4, Prdx6, Atp6v0b, Atp6v1f, Pcna, Cs, MARC2, Nedd4, Srp19, Pla2g7, Ndufs3, Hipk3, Mfge8, Rnf187, Cox7a2, Pcbp1, Gm5805, Ppp3ca,
Enc1, Atp6v0e2, Mdk
